Silenced gene: HOPX
Species: Homo sapiens
Database: CM4AI KOLF21J CRISPRi Gene Perturbation Atlas, Harmonizome

Up-regulated genes (251):
CIMIP7, CAGE1, TNN, CACNG1, PARVG, AMER2, CD248, MC1R, CELA1, CXCR4, HOPX, TOP3A, INCA1, TIE1, CYP4Z1, CLIP3, CBLN1, EOMES, PKP1, SLCO2B1, SFR1, IFIT2, CXCL17, ETV3L, BLM,
SLC5A1, SPATA9, TMPRSS15, CPZ, GREP1, HHIPL2, PTGES3L, C7orf57, HLA-DOB, C2orf80, SPDYE6, FLVCR1, RASAL3, CCDC9B, SPNS2, SACK1G, PLAAT5, VSX1, PALS2, UBE2L5, CYP2J2, LRRC10B, DEK, PSG3, LAMP5,
DBH, KCNV1, CCK, CBFA2T3, NSG2, MR1, TRMT6, ANGPTL1, RNF112, TBC1D28, OTOP2, SCYL3, ZNF99, PDCD1LG2, VCX3B, NFKB2, EPC2, CYP2D6, FCN3, SCG2, NOTUM, TEKTIP1, VPS39, LORICRIN, GH2,
ABCG8, SH3RF3, AK7, SCD5, SLC17A3, SIRPG, ACER1, WWP2, CA4, VPS13A, FBXO40, CEACAM20, VWA7, SCIN, SOX5, KCNE2, PLK1, APOLTP, BTK, ASCL3, LTB, FNDC9, GFAP, FOXL1, SLC22A24,
OR7D2, UQCC5, MATN1, ZAN, MTCL3, TRMT11, MST1R, FCRL1, EIF1AD, TAS2R1, EDN1, SOX10, ATP13A4, KGD4, MYOC, DNAJC22, LARGE1, SPATA31G1, S100P, DEFB134, AAR2, HTR3C, KRTAP5-11, ZC3H12C, CCL22,
LRRC74B, ATP2A1, CDH17, ZNF875, SVOPL, SLC16A6, SACK1H, CD200, ZNF804A, INTS8, MS4A6E, WNT4, CPSF6, B3GALT2, DMRTC1, CD1D, IRX1, ARHGAP30, CALHM4, SCYL2, IER3IP1, SPMAP2, MAMLD1, GFRA3, IGFL2,
HAPLN1, PLIN3, FNDC8, CMTM5, KITLG, LOC114841035, A1CF, PRTG, LAMB4, CLCF1, HNF4A, IMPG1, LDHC, KRT17, FCN1, UBE2U, GFY, ITFG1, NCOA4, GLE1, CCDC17, GALR2, PNOC, PLA2G1B, ART4,
SOST, SUGT1, CYP1A1, WFDC6, PCSK2, CEP295NL, ATP10B, AOC3, AGTR1, BTLA, SERPINI2, NPPC, SCX, PTGER2, OR3A1, KCNA5, CD48, IL17C, GBP3, C19orf67, SHC4, FSHR, SLC2A5, SLC12A8, RNF13,
GPX2, CHAT, ASPG, PRAP1, MLXIPL, CHRNA6, BHLHE40, B3GNT6, TGM3, RIMBP2, ECPAS, AKR7L, LMO1, BOLL, ST3GAL1, TSSK3, ZSCAN25, PGM5, TRAPPC9, ANAPC10, IL5RA, TH, TEX36, NUP98, MAP1LC3C,
PCDHB10, ZC2HC1B, USP43, CYS1, PATL2, DSG2, MAPK8IP3, HS3ST6, OR13G1, FITM1, TEX22, VEGFD, KCNK5, GOT1, DHRS9, SPEM2, CYSRT1, TMEM176B, SNUPN, CDCP2, PFKFB1, OXER1, TRIM67, AICDA, ETV7,
SHISA8
